Gene list: CRCGN011_HEPG2_24H:N13
Species: Homo sapiens
Database: Harmonizome dataset Carcinogenome Chemical Perturbation Carcinogenicity Signatures
Description: 2-(4-amino-2-nitroanilino)ethanol 21.3 um perturbation at 24 h in HEPG2 (Carcinogenome)
Set type: small molecule perturbation
Association: gene-small molecule perturbation associations by differential expression of gene following small molecule perturbation
Measurement: gene expression by L1000 assay

Increased expression (20):
PNKP, PPARG, PLS1, STK10, RAI14, KCNK1, SSBP2, LCN2, GPATCH8, SNX7, PTK2, MEST, PSMB8, CNIH3, MED15, SH3D19, RPS6KA1, OXCT1, SNTB2, DSCC1

Decreased expression (51):
CNDP2, ST6GALNAC2, CDKN1B, MAP7, HMGCS1, CCDC86, TLCD3A, FGFR4, UGDH, PECR, OXA1L, PCNA, TCTN1, KRT6B, LRPAP1, CCDC170, SNX11, MAPK6, DSG1, KLHL25, PGM1, EIF5, ANXA8L1, LMAN1, GRB2,
YJU2, GPR12, TUBA4B, TTPA, TNFRSF10D, TTYH1, KCNK7, HR, CYP21A2, RNF167, CPPED1, LGALS7B, CCDC33, BCL2L10, PTPRT, ARVCF, UGT2B4, PAPSS1, ACSM1, USP6NL, ZMYND10, KCNN3, PPFIBP2, ITGB1BP1, KIR2DL5A,
ITPR2
